Gene list: LJP006 MDAMB231 24H-radicicol-1.11
Species: Homo sapiens
Database: Enrichr library LINCS L1000 Chem Pert
Set type: genes differentially expressed after treatment with a drug or compound
Resource: https://clue.io/

Up-regulated or higher (68):
- DNAJB1 (DnaJ heat shock protein family (Hsp40) member B1)
- GPC1 (glypican 1)
- KIF20A (kinesin family member 20A)
- NID2 (nidogen 2)
- P4HA2 (prolyl 4-hydroxylase subunit alpha 2)
- DDIT4 (DNA damage inducible transcript 4)
- FXR1 (FMR1 autosomal homolog 1)
- LXN (latexin)
- OSBPL9 (oxysterol binding protein like 9)
- QPRT (quinolinate phosphoribosyltransferase)
- TAC1 (tachykinin precursor 1)
- EFHD1 (EF-hand domain family member D1)
- SERPINH1 (serpin family H member 1)
- HSPH1 (heat shock protein family H (Hsp110) member 1)
- MSMO1 (methylsterol monooxygenase 1)
- MYL9 (myosin light chain 9)
- ENPP2 (ectonucleotide pyrophosphatase/phosphodiesterase 2)
- DNAJB4 (DnaJ heat shock protein family (Hsp40) member B4)
- KPNA2 (karyopherin subunit alpha 2)
- CCNG1 (cyclin G1)
- SQLE (squalene epoxidase)
- MAGED1 (MAGE family member D1)
- DCN (decorin)
- DNAJC6 (DnaJ heat shock protein family (Hsp40) member C6)
- ADA (adenosine deaminase)
- CXCL13 (C-X-C motif chemokine ligand 13)
- IDI1 (isopentenyl-diphosphate delta isomerase 1)
- KIF2C (kinesin family member 2C)
- HOXC6 (homeobox C6)
- EGFL6 (EGF like domain multiple 6)
- BEX1 (brain expressed X-linked 1)
- OBSL1 (obscurin like cytoskeletal adaptor 1)
- EPAS1 (endothelial PAS domain protein 1)
- FTH1 (ferritin heavy chain 1)
- JMJD6 (jumonji domain containing 6, arginine demethylase and lysine hydroxylase)
- HSPD1 (heat shock protein family D (Hsp60) member 1)
- DNAJA1 (DnaJ heat shock protein family (Hsp40) member A1)
- GLUL (glutamate-ammonia ligase)
- RAB11FIP1 (RAB11 family interacting protein 1)
- UFM1 (ubiquitin fold modifier 1)
- HSPA8 (heat shock protein family A (Hsp70) member 8)
- HMGCR (3-hydroxy-3-methylglutaryl-CoA reductase)
- RCN1 (reticulocalbin 1)
- GJA1 (gap junction protein alpha 1)
- DHCR24 (24-dehydrocholesterol reductase)
- COL5A2 (collagen type V alpha 2 chain)
- RGS5 (regulator of G protein signaling 5)
- MAGED2 (MAGE family member D2)
- HSPA1A (heat shock protein family A (Hsp70) member 1A)
- HSPB1 (heat shock protein family B (small) member 1)
- TSPAN13 (tetraspanin 13)
- CCNB2 (cyclin B2)
- MYH10 (myosin heavy chain 10)
- WFS1 (wolframin ER transmembrane glycoprotein)
- CKS2 (CDC28 protein kinase regulatory subunit 2)
- ASS1 (argininosuccinate synthase 1)
- NOTCH3 (notch receptor 3)
- NISCH (nischarin)
- AURKA (aurora kinase A)
- CLU (clusterin)
- HMGCS1 (3-hydroxy-3-methylglutaryl-CoA synthase 1)
- RARRES1 (retinoic acid receptor responder 1)
- CRISPLD2 (cysteine rich secretory protein LCCL domain containing 2)
- PLK1 (polo like kinase 1)
- LDHB (lactate dehydrogenase B)
- DNTT (DNA nucleotidylexotransferase)
- FDFT1 (farnesyl-diphosphate farnesyltransferase 1)
- COL11A1 (collagen type XI alpha 1 chain)

Down-regulated or lower (97):
- ADORA2B (adenosine A2b receptor)
- ADRB2 (adrenoceptor beta 2)
- ALDH1A3 (aldehyde dehydrogenase 1 family member A3)
- AP1S2 (adaptor related protein complex 1 subunit sigma 2)
- ARL4C (ARF like GTPase 4C)
- ASAP2 (ArfGAP with SH3 domain, ankyrin repeat and PH domain 2)
- AXL (AXL receptor tyrosine kinase)
- CALML5 (calmodulin like 5)
- CCND1 (cyclin D1)
- CCNE2 (cyclin E2)
- CD44 (CD44 molecule (IN blood group))
- CD58 (CD58 molecule)
- CDCP1 (CUB domain containing protein 1)
- COTL1 (coactosin like F-actin binding protein 1)
- CXCR4 (C-X-C motif chemokine receptor 4)
- DDB2 (damage specific DNA binding protein 2)
- DHFR (dihydrofolate reductase)
- DNMBP (dynamin binding protein)
- DOCK4 (dedicator of cytokinesis 4)
- DTL (denticleless E3 ubiquitin protein ligase adapter)
- DUSP6 (dual specificity phosphatase 6)
- EGR3 (early growth response 3)
- EMP1 (epithelial membrane protein 1)
- ETV1 (ETS variant transcription factor 1)
- F2RL1 (F2R like trypsin receptor 1)
- FABP5 (fatty acid binding protein 5)
- FERMT1 (FERM domain containing kindlin 1)
- FOSL1 (FOS like 1, AP-1 transcription factor subunit)
- FXYD3 (FXYD domain containing ion transport regulator 3)
- GATM (glycine amidinotransferase)
- GINS2 (GINS complex subunit 2)
- HBEGF (heparin binding EGF like growth factor)
- HES1 (hes family bHLH transcription factor 1)
- HMGA1 (high mobility group AT-hook 1)
- IER2 (immediate early response 2)
- IER3 (immediate early response 3)
- IFI16 (interferon gamma inducible protein 16)
- IGHD (immunoglobulin heavy constant delta)
- IL17RB (interleukin 17 receptor B)
- ITGA6 (integrin subunit alpha 6)
- ITPRID2 (ITPR interacting domain containing 2)
- KCNJ15 (potassium inwardly rectifying channel subfamily J member 15)
- KLF4 (KLF transcription factor 4)
- KLF6 (KLF transcription factor 6)
- KRT6B (keratin 6B)
- LIF (LIF interleukin 6 family cytokine)
- LPXN (leupaxin)
- MCM2 (minichromosome maintenance complex component 2)
- MCM3 (minichromosome maintenance complex component 3)
- MCM4 (minichromosome maintenance complex component 4)
- MCM5 (minichromosome maintenance complex component 5)
- MCM6 (minichromosome maintenance complex component 6)
- MCM7 (minichromosome maintenance complex component 7)
- MGLL (monoglyceride lipase)
- MTHFD1 (methylenetetrahydrofolate dehydrogenase, cyclohydrolase and formyltetrahydrofolate synthetase 1)
- MTSS1 (MTSS I-BAR domain containing 1)
- MYO10 (myosin X)
- NFE2L3 (NFE2 like bZIP transcription factor 3)
- NIBAN1 (niban apoptosis regulator 1)
- NRP1 (neuropilin 1)
- NTRK2 (neurotrophic receptor tyrosine kinase 2)
- PCNA (proliferating cell nuclear antigen)
- PEA15 (proliferation and apoptosis adaptor protein 15)
- PHLDA1 (pleckstrin homology like domain family A member 1)
- PHLDA2 (pleckstrin homology like domain family A member 2)
- PLAT (plasminogen activator, tissue type)
- PLAU (plasminogen activator, urokinase)
- PLAUR (plasminogen activator, urokinase receptor)
- POLE2 (DNA polymerase epsilon 2, accessory subunit)
- PRIM1 (DNA primase subunit 1)
- PRKACB (protein kinase cAMP-activated catalytic subunit beta)
- RASA1 (RAS p21 protein activator 1)
- RFTN1 (raftlin, lipid raft linker 1)
- SDC4 (syndecan 4)
- SERPINE1 (serpin family E member 1)
- SERPINE2 (serpin family E member 2)
- SH2B3 (SH2B adaptor protein 3)
- SLC16A3 (solute carrier family 16 member 3)
- SLC20A1 (solute carrier family 20 member 1)
- SLC43A3 (solute carrier family 43 member 3)
- SOX9 (SRY-box transcription factor 9)
- SPP1 (secreted phosphoprotein 1)
- SPRY2 (sprouty RTK signaling antagonist 2)
- SPRY4 (sprouty RTK signaling antagonist 4)
- SRPX (sushi repeat containing protein X-linked)
- STX1A (syntaxin 1A)
- SYNJ2 (synaptojanin 2)
- SYNM (synemin)
- TAGLN2 (transgelin 2)
- TFF3 (trefoil factor 3)
- TGFA (transforming growth factor alpha)
- TKTL1 (transketolase like 1)
- TMEM158 (transmembrane protein 158)
- TRIB2 (tribbles pseudokinase 2)
- TUBB2A (tubulin beta 2A class IIa)
- WWTR1 (WW domain containing transcription regulator 1)
- ZFP36L1 (ZFP36 like 1 zinc finger CCCH-type)
